Gene list: CC-401
Species: Homo sapiens
Database: Enrichr library LINCS L1000 Chem Pert Consensus Sigs
Set type: genes differentially expressed after treatment with a drug or compound
Resource: https://maayanlab.cloud/sigcom-lincs/#/Download

Up-regulated or higher (247):
ACTC1, ACTN1, ADM, ADORA2B, AHSG, AK4, ANO3, ANP32E, APOA1, APOBEC3A, APOBEC3B, AQP9, ARL6IP1, ARPP19, ASPM, AURKA, AURKAIP1, AURKB, BCHE, BEX1, BIRC5, BMP4, BUB1, BUB1B, CAV1,
CCNA2, CCNB2, CCND2, CDA, CDC20, CDC25C, CDCA3, CDCA8, CDKN3, CENPA, CENPF, CENPU, CEP55, CIT, CKAP2, CKB, CKS2, CLEC7A, CLGN, CNN3, COCH, COL6A2, CPVL, CREB1, CYCS,
DAZAP1, DBF4, DCK, DDAH1, DDB2, DDX39A, DEPDC1, DLC1, DLGAP5, DLK1, DNAJA3, DNAJC9, DPM3, EIF1AY, EIF4E, EIF5A, ELK3, EMP3, EREG, ESPL1, FAM216A, FBXO11, FGA, FKBP11, FKBP1B,
FN1, FNBP1, FOSL1, FOXM1, FUS, GCG, GGH, GINS2, GLS, GNA11, GNB1, GPR88, GPX3, GTSE1, HAL, HAUS3, HDGFL3, HELLS, HERC5, HJURP, HMGB2, HMGB3, HMGN3, HMGN5, HMMR,
HNRNPH3, HNRNPM, HRAS, ID1, IGF2BP3, IGFBP1, IGFBP2, IGFBP3, IL1RAP, INPP5A, IPO5, KAZN, KDM5D, KIF11, KIF14, KIF15, KIF18B, KIF20A, KIF23, KIF4A, KIF5B, KIF5C, KLHL23, KPNA2, LBR,
LPL, LRRC59, LYPD1, MAD2L1, MAGEA12, MAGEA3, MAGEA6, MARCKS, MCM10, MIS18A, MKI67, MPP1, MT1E, MT1G, MYBL1, NAA15, NADK, NANOG, NCAM1, NCAPG, NDC80, NEK2, NELL2, NETO2, NID1,
NMU, NOTCH1, NPTX2, NR3C1, NSD2, NTAN1, NUDT1, OIP5, ORC6, OSBPL8, PBK, PCP4, PDE2A, PDGFC, PDP1, PDPK1, PEG10, PELI1, PGAM1, PHLDA1, PIMREG, PLK1, PLK2, PODXL, POLE2,
POLE3, PPM1B, PRC1, PRKAR2B, PRKCB, PRPF4, PSRC1, PSTPIP2, PTTG1, PTX3, RACGAP1, REC8, RFC3, RND3, RNPS1, RPA3, RPS4Y1, RPS5, RRS1, SAP30, SCAF4, SCAND1, SDC2, SDF4, SEC23A,
SEC61B, SEC61G, SERPINB2, SHCBP1, SLC25A14, SMC4, SMCHD1, SMTN, SNRPA1, SORBS3, SPAG5, SPC25, SPDL1, SRM, STIL, STMN1, TACC3, TBC1D1, TBC1D8, TEX30, THY1, TK1, TLR4, TMEM158, TMT1A,
TPM1, TPTE, TPX2, TRIP13, TROAP, TSPAN4, TTK, TUBB4B, U2AF1, UBE2S, UBP1, USP1, UTP3, VRK1, WT1, YKT6, YME1L1, YWHAH, ZBTB18, ZNF551, ZNF91, ZWILCH

Down-regulated or lower (249):
ABCA8, ABCC5, ABHD6, ABLIM1, ACSL5, ADAM12, ADAM28, ADAMTS5, ADIRF, AGR2, AHNAK2, AKR1B10, AKR1C1, AKR1C2, AKR1C3, ALCAM, ALDH3A1, ALDOC, ALOX5AP, AMACR, ANK2, ANOS1, AOC1, APOL1, AQP1,
AREG, ASNS, ASPN, ASS1, ATP6V0E2, ATP9A, BAMBI, BBOX1, BHLHE41, BICC1, BTBD3, C1QTNF3, C1S, C3, CA2, CADM1, CCN2, CCN5, CD55, CDH11, CEACAM6, CEMIP, CEP57, CFI, CH25H,
CLEC2B, CLNS1A, COG5, COL14A1, COL16A1, COLGALT2, COMP, CSGALNACT1, CTSE, CTSK, CXCL14, CXCL5, CXCL8, CXCR4, DAB2, DCN, DMTF1, DNAJB2, DSG3, DYRK3, E2F2, ECM1, ECM2, ERMP1, ETHE1,
FAP, FERMT1, FGFR2, FHOD3, FLRT3, FMO1, FMOD, FUT8, FYCO1, FZD6, GALNT10, GALNT6, GAREM1, GDF15, GLRX, GOLGA8A, GOLGB1, GPER1, GPR137B, GPX2, GRB7, GREM1, GSTK1, HBP1, HLA-B,
HMGCS2, HS3ST1, HSPA8, HSPB8, IARS2, IDH1, IFI27, IL1R1, INHBA, IRS1, KCNJ15, KCNN4, KRT14, KRT16, KRT19, KRT6A, KRT6B, KRT7, LAMA3, LAMC2, LAPTM5, LIMCH1, LIPG, LPXN, LRP10,
LRP2, LTBP1, LTBP2, LXN, LYPD3, MAMLD1, MAN2A1, MAP3K5, MAP7, MBP, MCCC1, MECOM, MET, MFAP5, MGP, MME, MMP1, MMP12, MMP3, MMP7, MUC5AC, MXI1, MYH11, MYLK, NCALD,
NDNF, NEBL, NEDD9, NIT2, NNMT, NOX4, NQO1, NRCAM, NTRK2, OGN, ORAI3, OSBPL10, OXA1L, PDGFRA, PDZK1IP1, PERP, PGAP3, PI3, PLEKHA5, PPA2, PPARG, PPIC, PRDX2, PTCH1, PTGIS,
PTPRD, PTPRN2, RAI14, RETREG1, RGS1, RHOBTB1, RNASET2, RUNX1, S100A7, S100A8, S100A9, S100P, SCGB1A1, SCGB1D2, SCGB2A1, SCGB2A2, SDC1, SELENBP1, SEMA6A, SERPINB1, SERPINB3, SERPINB4, SERPINB5, SFN, SFRP4,
SH3YL1, SLC12A2, SLC16A4, SLC1A1, SLC38A2, SLC7A11, SLPI, SMYD3, SOX4, SOX9, SPATA20, SPON1, SPP1, SPRR2B, SPRR3, SRGN, SRPX, SRPX2, SSPN, STAT1, SULF1, TACSTD2, TCIM, TCN1, TFRC,
TGFBR2, THBS2, TM4SF1, TMPRSS4, TNFAIP3, TNFRSF11B, TOX3, TP63, TPD52L1, TRIM29, TRPS1, TSC22D1, TSPAN8, TST, TXNIP, UCP2, VAT1, VWA5A, VWA8, WFDC1, WIPI1, WNT5A, WWTR1, YPEL5
